Perturbed factor: BAG1 (DataSet_03_021)
Species: Homo sapiens
Database: KnockTF
Method: differential expression after knockdown or knockout of a transcription factor or cofactor; direction is not given

Most changed genes, in the source's order (500):
BAG1, AGR2, VAV3, GCG, MMP13, TARP, LMO2, H4C14, CD69, MUC20, FGL2, PAEP, MID1, RARA, SYT1, PGC, AMIGO2, DNASE1L3, SFRP1, RELN, KRT6C, GZMA, CXADR, PHLDB2, CLDN8,
PTPRR, TRIM36, UGT2B15, UGT2B17, LAMA4, CDK6, CFTR, MERTK, DDC, GSTA2, IGFBP6, COL5A2, ST6GALNAC1, LRRC31, ENO2, ECM1, STXBP1, EFNA5, PEG3, NR4A1, PDE4A, KAT7, EPHB4, RNF182, TSHB,
CYP24A1, MATN2, KRT8, ACADM, CYP27B1, CNP, LOXL2, IFNA21, PIK3R1, MAK, SRCAP, PRAME, LOX, GSTT2, AZGP1, CYP3A4, NAE1, SLC38A2, SLC15A2, IGF1, CLK1, MAGEA11, PRKDC, CDC25B, HSD17B3,
AKR1C1, NDRG1, RND3, GLIPR1, FOS, ATAD2, UBE2E2, HIPK3, EXTL2, SLCO1B3, CAMKK2, CYP7A1, CXCL8, ELF3, RUNX2, AIF1, DSC2, SUOX, ATF3, CYP19A1, PPARGC1A, ST7, ACHE, CA12, NCOA4,
CLK2, PGF, ACKR3, SMARCA2, SOD3, PHLDA2, HSD3B1, RB1, ARCN1, AKR1C3, WDR77, CIRBP, MCCC2, TRPM8, PIK3CG, CYP17A1, SLC26A2, CCL5, ID2, PPIC, PRKD1, MALT1, TCF4, TMEM39A, NR2C1,
CYP11A1, PDGFRA, SOCS2, GOLIM4, LRBA, PKIB, OCLN, CCNF, RBM14, KCNAB3, NUCB2, SSBP2, ZMIZ1, JUN, TUBGCP3, ABCC1, PAQR7, NAIP, IL1RN, CCNG2, ANTXR1, MPRIP, PIK3CB, CCNG1, FHL2,
PLPP1, HSD17B2, DPP6, SERPINB5, INPP5A, DPYSL2, FABP2, TRPC1, ABCG1, LRRN1, COPS7A, KLF5, SERPIND1, KIF20A, MEST, KCNAB1, PMS1, HLTF, H1-0, ENPP5, ADAMTS1, COL7A1, NFIL3, COPS3, TRPV6,
PGM3, PAK1IP1, CDKN1A, HSPA2, BCHE, ACVR1, ABHD2, PPM1D, SLC12A1, SERPINB10, TAGLN, KCNA3, RBM6, ATP1B1, HEY2, UBE2G1, CITED2, DLX1, METAP2, UAP1, RAB27A, GTF2E1, ATF4, SFPQ, APPBP2,
STS, RASA1, MAPK15, NONO, INPP4B, PPM1K, KDM5D, SNX1, PGM2, EHMT2, FMOD, EPHA3, STK17B, MDM2, ALDH1A3, SKP1, MT1B, CBX3, CHD8, GABRB3, MRPL33, TBC1D1, ROR1, HSD17B6, GLRX2,
EPS8, ADCYAP1, DLG4, CEACAM5, ABI2, CTDSP2, APC, ATP2B4, SLC22A1, CSTB, OPRK1, PSMD8, PAQR8, CROT, SPDL1, TFF2, ERGIC2, ZAP70, CDR1, HNRNPA1, CDK8, RAD9A, OGT, FLNA, SPDEF,
ACTG2, PTCH2, DDB2, SOX4, XRCC5, MYCN, GNAQ, GET1, PBX2, CCND1, IDH3B, S100A11, SREBF1, ID1, FAM3C, CRIP1, ADD3, NCOA1, DECR1, DDX17, DDX5, TACR3, PGK1, HMGN3, DDO,
PPP1CC, SS18, MRPS27, ANXA2, EIF5B, ABR, IL6, IL11, PDLIM7, DDT, MAZ, AP3S1, PIAS2, C9, CDC37, PTEN, LRRFIP2, MKRN1, TOB2, KLK2, NMB, PDC, MEIS1, CPSF6, PIAS3,
SENP1, PTK2, CSN3, TAF1, MKLN1, RPS6KA3, KDM4C, MMP2, KRR1, PDE7A, CPS1, SEC14L1, ATF6, BARD1, MAPT, MTHFR, PAQR6, CALD1, MPHOSPH9, EIF2S3, PRDX3, DSP, PRKAA1, SKIL, PIAS4,
RAB7A, TAF9, ANP32A, RBX1, SHMT2, HOXB13, GRB10, CASP8, MX2, F2RL1, ARL3, SPHAR, SMAD3, CTNNB1, SMARCAD1, AKAP13, PEA15, RAD54L2, SMARCC2, IRF2, ASRGL1, LAT2, RANBP9, SUMO2, DDX6,
C4B, IGF2, CARM1, EGR3, TUSC3, CRYZ, SLC31A2, KHDRBS1, PLAGL1, CDKL5, SRD5A1, PATZ1, DHCR24, HMGCL, AQP5, NCOR1, LIFR, WWTR1, TRPS1, CCNA2, SUSD6, HIVEP3, COX17, GOLGA1, PPFIBP1,
GUSB, STK39, MYC, AATF, TCL1A, CCT4, PRR15L, GATA2, VEGFB, DSCC1, AGPAT2, SHBG, FOXK2, MAP3K10, SUMO1, TGIF1, TFG, AP1B1, MICAL1, RHOB, RIPK1, BRCA1, ZSCAN26, HEY1, ARHGAP11A,
AIMP1, SLC29A2, SYNJ1, ABCA5, NRIP1, CDK4, PMAIP1, CFHR4, BPTF, EMP2, GOLPH3, TRIM24, VCL, SRSF2, KDM5B, GRB14, ZZZ3, CDC27, ESD, PPP2R1B, TCEA1, PPIP5K2, ICAM3, EPHA1, SPP1,
HNRNPF, RHOU, MANEA, NCKAP1L, AGL, SLC9A6, PTPN9, ATP6V1A, IL13RA1, FADS1, TMPRSS2, PCDH1, EDA, TLE1, PRKAR1A, MPZL1, NRF1, MED1, ASAH1, B2M, LMAN1, HMBS, ARPC1B, IL1R1, CRAT,
NEFL, PITPNB, BMPR1B, HTATIP2, TGFB1I1, POLR2A, MTDH, HES1, SAG, PIK3C3, THBS1, UBE2V1, TNRC6B, HSD17B1, PTPA, HERC1, NKX3-1, ADSS2, MXI1, ACO1, IDH1, STAR, RCHY1, HOXC13, GPC1,
NF2, TPD52, CCT7, ZNF76, SRA1, PSMA5, CD302, SLC22A3, H2AZ1, FABP3, GPR158, CTSB, TIGD1, ST13, USP10, HOMER2, NFIX, PPP2CB, TAF6, ETFA, CREBBP, ATP1A1, RAB4A, MBTPS1, SLC4A3
